Gene list: DY-44
Species: Homo sapiens
Database: Enrichr library LINCS L1000 Chem Pert Consensus Sigs
Set type: genes differentially expressed after treatment with a drug or compound
Resource: https://maayanlab.cloud/sigcom-lincs/#/Download

Up-regulated or higher (248):
ABHD6, ACAD8, ADH5, ADO, AK4, AKR7A2, ALB, ANPEP, APOB, AQP1, AREG, ARHGAP26, ARMCX1, ARMCX3, ARMCX6, ASPA, ASPN, ATP5MG, ATXN1, AZGP1, AZU1, BASP1, BAZ1A, BDH2, BIN1,
BST2, C4BPA, CAPG, CAPN3, CCL5, CD36, CD4, CD58, CDR2L, CEP57, CES1, CETN2, CFI, CHEK1, COL4A6, COL5A1, COPZ2, CPE, CRABP1, CRTC3, CRYBG1, CRYM, CSN3, CXCL10, CYP1B1,
CYP27A1, DBI, DDX21, DHCR24, DHRS9, DKK1, DKK3, DMD, DPYD, DPYSL3, ECHDC3, ECM2, EFEMP1, EFHD1, EGR2, ELANE, ENO3, EPHX1, ERBB4, ERGIC2, F2R, FABP4, FABP6, FAM171A1, FASTKD3,
FLRT3, FOLR1, G0S2, GABRE, GABRP, GGT1, GINS4, GMFG, GMPR, GPRC5A, GRAMD2B, GSTM3, GSTP1, GTPBP8, HERC5, HIC2, HNMT, HNRNPH1, HSPA8, ICAM2, IDH2, IFI44, IFI44L, IFIT1, IFIT3,
IFITM1, IFITM3, IGFBP2, IKBKE, IL1B, ILK, ISG15, ITM2A, JRKL, KLHL2, KRT15, LAMP5, LDHB, LGALS1, LMO2, LPL, LRRC17, LSM5, LTF, MAB21L1, MAGEA3, MAGEA6, MAOB, MAPKAPK3, MCM2,
MECOM, MEIS1, MEIS2, MICAL2, MICB, MID1IP1, MKNK2, MN1, MRPL20, MRTO4, MS4A3, MSLN, MUC16, MYBPC1, MYL1, MYL2, NCF2, NDP, NDUFS3, NEFH, NFE2, NMI, NR2F1, NREP, NRGN,
NRN1, NUDCD3, NUP85, ODAM, ORM1, OSR2, OXA1L, OXTR, PACSIN3, PADI2, PAK1, PAK1IP1, PASK, PCLAF, PCP4, PDP1, PEA15, PENK, PEX11A, PHACTR4, PHLDA2, PLA2G4A, PLAGL2, PLIN1, PLN,
PLP2, PLPPR1, PNP, PPIH, PPP1R13B, PRDX1, PRSS21, PRSS8, PSMA7, PSTPIP2, PTGER4, PTHLH, PTK2B, PUDP, RAB27A, RASSF4, RBX1, RDX, RNASE2, RNASE3, RPL10, RPP14, RPS6KA2, RREB1, RRS1,
S100A8, S100A9, SC5D, SEC11A, SERPINA1, SERPINA3, SFRP1, SHB, SKP2, SLC43A3, SLC5A6, SLC6A14, SLC7A7, SLCO3A1, SLN, SMC1A, SNX11, SPTAN1, SPTSSA, SRGN, STXBP2, SULT1C2, TACSTD2, TFF1, TFPI2,
THBS2, THYN1, TMEM158, TMEM164, TMSB15A, TOB2, TRIM21, TRIM22, TRIM38, TSC22D2, TSPAN5, TTR, TUBA4A, UQCR11, VTCN1, WLS, WNT5A, YTHDF1, ZBTB16, ZBTB18, ZNF512B, ZNF593, ZNF721

Down-regulated or lower (242):
A2M, ABCG1, ACTR6, ADGRG2, ADGRG6, AIDA, AKAP12, AKR1B10, ALDH1A1, ANKRD11, ANKRD12, ANKRD28, AQP3, ASAP1, ASNS, ASPH, ATF3, ATF4, ATP2A3, ATP5F1B, BACE2, BACH2, BANK1, BHLHE40, BHLHE41,
BTG1, BTG3, BZW2, C1QTNF3, C1S, CANT1, CAST, CCL18, CCN1, CCN2, CCNB1, CD320, CD69, CD8A, CDH1, CDKN1B, CDKN2A, CEACAM1, CERS6, CHGA, CHPT1, CIB2, CLTC, CNN3, COL11A1,
COL2A1, COL6A2, COLEC12, COMMD3, COXFA4L2, CP, CRY1, CTCF, CTSL, CTSZ, CXCL1, CXCL5, CXCL8, CYFIP2, CYP11B2, CYP24A1, DDIT3, DDIT4, DHRS2, DHX40, DNAJB9, DNAJC1, DNAJC12, DSP, DSTN,
DUSP1, DUSP5, DYNC1H1, EDEM1, EDNRB, ENOPH1, ERAP1, ETV4, FAT1, FCGBP, FKBP11, FN1, FOXO3, FZD6, GALNT14, GAS6, GCNT3, GDF15, GOT1, GPC4, GPM6B, GPX2, GSAP, GZMA, GZMB,
HERPUD1, HMG20B, HMOX1, HSP90B1, HSPA1A, HSPA2, HSPB8, IARS2, IKZF1, INSL4, INSM1, IRS2, ITM2C, JUP, KCNK3, KLF6, KLRK1, KRT18, KRT19, KRT6A, LACTB2, LBH, LCK, LEF1, LGALS8,
LPAR6, LRRC1, LXN, MAN1A1, MAP1LC3B, MAP2K5, MAP4K3, MAP7, MCOLN1, MED13, MED13L, MET, MICALL1, MID1, MTCL1, MTHFD2, NDRG1, NEBL, NEDD9, NLGN4X, NNMT, NR4A3, NRCAM, NRP2, OSBPL10,
OXSR1, P2RY14, PAEP, PBXIP1, PCSK1, PDE4D, PDGFD, PDGFRA, PDK4, PEG10, PERP, PGAM1, PHGDH, PKP2, PLA2G2A, PLK2, PON2, POU4F1, PPP2R5E, PRF1, PRNP, PRUNE2, PSAT1, PTCH1, PTP4A1,
PTPRD, PUF60, QPCT, RHOB, RHOF, RIMS2, RNF128, ROBO1, RPS4Y1, RUBCNL, S100P, SAT1, SATB2, SCUBE2, SERPINB4, SERPINB9, SGPL1, SH3BP4, SHC1, SHMT2, SIK1, SIX1, SLAMF7, SLC23A2, SLC26A2,
SLC2A3, SLC39A14, SLC3A2, SLC4A4, SLC7A5, SOSTDC1, SOWAHC, SPINT2, SPRED2, SQSTM1, ST3GAL5, STAT4, STK32B, SYBU, TBC1D31, TCN1, TGFBI, TGIF1, TMEM100, TMEM131, TMEM135, TNC, TNFRSF17, TNS3, TPD52,
TRIB3, TSPAN13, TUBB2B, TXNDC9, TXNIP, UBE2M, UBE2S, UBL3, UGP2, VAT1, VCAM1, WASHC4, XYLT1, ZNF331, ZNF586, ZNF91, ZSCAN18
